# BRD-K96411295

Organism: Homo sapiens
Source: Harmonizome dataset LINCS L1000 CMAP Chemical Perturbation Consensus Signatures
Set type: small molecule perturbation
Association: gene-small molecule associations by differential expression of gene following small molecule perturbation
Measurement: gene expression by L1000 assay

Increased expression (41):
KDELR2, CCDC86, LRRC8B, RUNX1, ODAM, ZW10, STC1, ZNF232, COL5A3, PDE3B, MAD1L1, KNTC1, PAFAH1B1, ANKFY1, HS2ST1, PKNOX2, SGMS1, ACSL1, MAP4K4, CADM1, ANGPTL2, COL6A2, SLC43A3, DHRS7, SVIL,
PTTG1IP, ARHGEF11, ZC3H7B, ALG3, SLC1A3, DMBT1, DRAP1, PAICS, ZEB1, ASPHD1, FOXRED2, SORBS3, GNMT, REX1BD, CXCR1, BAZ1A

Decreased expression (49):
- SPDEF (SAM pointed domain containing ETS transcription factor)
- RPS6 (ribosomal protein S6)
- SYNGR3 (synaptogyrin 3)
- LY6G6D (lymphocyte antigen 6 family member G6D)
- TREH (trehalase)
- ACOX2 (acyl-CoA oxidase 2)
- JHY (junctional cadherin complex regulator)
- PLCB4 (phospholipase C beta 4)
- CST7 (cystatin F)
- FSHR (follicle stimulating hormone receptor)
- MTNR1A (melatonin receptor 1A)
- MAP9 (microtubule associated protein 9)
- PFDN5 (prefoldin subunit 5)
- FILIP1L (filamin A interacting protein 1 like)
- TNNI3K (TNNI3 interacting kinase)
- HCRTR2 (hypocretin receptor 2)
- EIF4B (eukaryotic translation initiation factor 4B)
- TMEM40 (transmembrane protein 40)
- EIF3E (eukaryotic translation initiation factor 3 subunit E)
- HAND2 (heart and neural crest derivatives expressed 2)
- KRT8 (keratin 8)
- TJP3 (tight junction protein 3)
- POGLUT1 (protein O-glucosyltransferase 1)
- IFT74 (intraflagellar transport 74)
- HHIPL2 (HHIP like 2)
- ANKRD27 (ankyrin repeat domain 27)
- SLC25A38 (solute carrier family 25 member 38)
- KRT37 (keratin 37)
- ACOT13 (acyl-CoA thioesterase 13)
- NME8 (NME/NM23 family member 8)
- CYFIP2 (cytoplasmic FMR1 interacting protein 2)
- EIF3H (eukaryotic translation initiation factor 3 subunit H)
- EDDM3A (epididymal protein 3A)
- ALPG (alkaline phosphatase, germ cell)
- MOB1A (MOB kinase activator 1A)
- VPS50 (VPS50 subunit of EARP/GARPII complex)
- TSPOAP1 (TSPO associated protein 1)
- PRRG2 (proline rich and Gla domain 2)
- SCGB1D1 (secretoglobin family 1D member 1)
- PGAP4 (post-GPI attachment to proteins GalNAc transferase 4)
- DCPH1 (damage control phosphatase 1)
- LRRC31 (leucine rich repeat containing 31)
- RPL12 (ribosomal protein L12)
- RPS19 (ribosomal protein S19)
- KLHL9 (kelch like family member 9)
- TARP (TCR gamma alternate reading frame protein)
- CACNA1H (calcium voltage-gated channel subunit alpha1 H)
- RPL13A (ribosomal protein L13a)
- USP2 (ubiquitin specific peptidase 2)
